Organism: Mus musculus
Source: Enrichr library RummaGEO DrugPerturbations 2025
Set type: genes differentially expressed after treatment with a drug or compound
Resource: https://rummageo.com/

Up-regulated or higher (760):
A1cf, Aadac, Aadat, Aasdhppt, Aatf, Abcb7, Abhd10, Abhd3, Acads, Acadsb, Acer3, Actl9, Actr2, Actr6, Acvr2a, Adgrb3, Adgrf1, Adk, Adss2, Adtrp, Agt, Ahsg, Ak6, Akap8l, Akr1e1,
Alb, Alg11, Alg14, Alg5, Alms1, Anapc10, Angptl3, Ankrd10, Anxa4, Anxa7, Apoa1, Apoc4, Apol6, Apoo, Apool, Arhgap5, Arid4b, Arl1, Arl5a, Atad1, Atf2, Atg3, Atg4a, Atp5f1c, Atp6ap2,
Atp6v1e1, Atp6v1h, Atxn10, Azgp1, B2m, Baat, Bbip1, Bbof1, Bcap31, Bccip, Bche, Bclaf3, Bet1, Bicd1, Birc2, Bivm, Bmpr1a, Bmpr2, Bnip3, Bnip3l, Brcc3, Btf3l4, Bzw1, C1d, C1galt1,
C1galt1c1, C6, Ca14, Ca5b, Cacfd1, Cacng2, Calb1, Calm2, Cap2, Capn3, Capn7, Capza2, Cpb2, Cbx1, Ccar1, Ccdc122, Ccdc180, Ccdc47, Ccnc, Ccnh, Ccni, Ccnt2, Ccpg1, Ccser1, Cct4,
Cct5, Cd164, Cd2ap, Cd302, Cdc26, Cdc50a, Cdk1, Cdkn1b, Cdv3, Cebpg, Cenpc1, Cenpw, Cept1, Cetn3, Cfdp1, Cfh, Cfi, Cfl2, Chac2, Chchd3, Chga, Chml, Chmp1b, Chmp5, Chodl,
Chrnb4, Ciao2a, Cib3, Cip2a, Cirsr, Clk1, Cmpk1, Cmtr1, Cnih1, Cnot7, Coch, Commd6, Commd8, Cops2, Cops3, Copz1, Cp, Cpa6, Cpeb4, Cpne3, Cpne5, Cpq, Cpsf6, Crip2, Cript,
Crot, Csde1, Scp2, Cth, Ctps2, Cul1, Cul2, Cul3, Cyp39a1, Cystm1, Dab1, Dars1, Dctn2, Dctn5, Dcun1d1, Ddi2, Decr1, Degs1, Dek, Dennd1b, Dis3, Dnajc7, Dnase2b, Dok5, Dpm2,
Dpysl5, Dstn, Dync1i2, Dynlt3, Eapp, Ebag9, Ebp, Eef1a1, Eef1b2, Efcab12, Egfr, Eif2a, Eif2s2, Eif3a, Eif3k, Eif3m, Eif5, Elovl2, Elovl3, Emc2, Emg1, Epha5, Ephx2, Epm2aip1, Eps15,
Ercc6l, Ergic2, Erlec1, Esco1, Esf1, Etfbkmt, Etfrf1, Etnppl, Ewsr1, Exosc5, F10, F9, Fabp1, Fabp2, Faim2, Fam135a, Fam199x, Fam8a1, Fam98a, Fbxo11, Fbxo43, Fcf1, Fcho2, Fhit, Fip1l1,
Fmod, Fmr1, Fnip1, Foxn2, Foxred1, Frg1, Frrs1, Fubp1, Fundc1, Fxr1, Fyttd1, Gabarapl2, Gabra2, Gabrb1, Gas2, Gatad2b, Gc, Gdi2, Gemin2, Gemin6, Ggh, Ghitm, Gli2, Glod4, Glrb,
Glrx3, Gpbp1, Gpbp1l1, Gpm6a, Gpr37, Grep1, Gsdme, Hao1, Hapstr1, Hat1, Haus2, Haus3, Hax1, Hcfc1r1, Hddc3, Higd2a, Hmgb1, Hmgn5, Hnrnph2, Hook3, Hoxd11, Hprt1, Hsd17b13, Hsdl2, Hsf2,
Hsp90aa1, Hspa9, Htatsf1, Hyls1, Iah1, Id2, Idh1, Ift46, Iftap, Igbp1, Igf1, Igip, Iho1, Il1rap, Il5ra, Ilf2, Immp1l, Ipo7, Itfg1, Iyd, Jade3, Kansl1l, Kcne3, Kcnh7, Kdelr1,
KIAA1549L, Kif14, Kif2a, Klhl28, Klhl7, Klhl9, Klkb1, Kng1, Kpna3, Kras, Krit1, Kynu, Lamp2, Lamtor5, Lap3, Laptm4a, Lars2, Las1l, Lcorl, Ldah, Lin37, Lmbr1l, Lmbrd2, LOC124904660, Lrif1,
Ltap1, Luc7l2, Luc7l3, Ly6g6c, Ly96, Lypla1, Lztfl1, Mad2l1, Map2k4, Gck, Mapda, Marchf7, Matr3, Pcm1, Mbl2, Mbnl1, Mcts1, Mdh1, Me3, Mea1, Medag, Mei4, Meiob, Mettl25b, Mgst1,
Mib1, Mob1b, Mob4, Mocs2, Mosmo, Mospd1, Mospd2, Mpc1, Mrpl15, Mrpl20, Mrpl30, Mrpl35, Mrpl40, Mrpl46, Mrpl48, Mrpl50, Mrps25, Mtch2, Mterf3, Mterf4, Mtmr7, Mtpn, Mxi1, Myl6, Mzt1,
Naa50, Nae1, Nampt, Nbeal1, Ndst4, Ndufaf4, Ndufs4, Nefm, Neil2, Nek7, Neto2, Nipal2, Nipbl, Nkx1-2, Nkx2-9, Nme6, Nmnat1, Nmt2, Nos1, Nova1, Npbwr1, Npm1, Nptn, Nqo2, Nr1d2,
Nsa2, Nucleolin, Nudt14, Nudt21, Nudt4, Nudt5, Nup43, Nutf2, Nyap2, Ociad2, Odr4, Omd, Onecut2, Or10w1, Or2h2, Or4p4, Or4q3, Or9a4, Orc4, Osbpl9, Otc, Otoa, Paip1, Paip2, Pard3,
Pbdc1, Pcnp, Pdap1, Pdcd10, Pdcl3, Pdk4, Pdrg1, Pex13, Pfdn4, Pgrmc1, Phb1, Phf3, Phkg1, Phyh, Pi4k2b, Picalm, Pierce2, Pkn1, Pla1a, Pla2g4b, Plekha1, Pmpcb, Pnisr, Pno1, Pole3,
Polr3f, Pon2, Pou6f1, Ppia, Ppig, Ppip5k2, Ppp1cb, Ppp1r12a, Ppp4r3a, Ppp6c, Prdx1, Prdx4, Prkcg, Prpf19, Prpf38b, Prr15l, Psip1, Psma1, Psma2, Psma3, Psma4, Psma5, Psmb1, Psmb2, Psmc6,
Psmd10, Psme3ip1, Ptar1, Ptbp2, Ptbp3, Pter, Ptma, Ptp4a2, Pts, Qki, Qpct, R3hcc1l, Rab18, Rab30, Rab3c, Rabggtb, Rad51b, Ramac, Rap2c, Rapgef4, Rasa2, Rb1cc1, Rbbp7, Rbm12b1, Rbm25,
Rbm26, Rbm6, Rbm7, Rc3h2, Pan2, Rfx3, Rhag, Rictor, Rida, Rlig1, Rmc1, Rmi1, Rmp24, Rnase4, Rnf11, Rnf111, Rnf115, Rnf13, Rnf138, Rnf139, Rnf19a, Rnf2, Rnf227, Rnf24, Rnft1,
Rock1, Rpe, Rpl10, Rpl10a, Rpl15, Rpl19, Rpl26, Rpl4, Rpl5, Rpl7, Rpl7a, Rps3a1, Rps4x, Rps6kb1, Rpsa, Rrp1, Rrp12, Rrp15, Rrp1b, Rrp36, Rrp7a, Rrp8, Rrp9, Rtkn2, Rtn2,
S100a1, Sack1c, Samtor, Sap18, Sarnp, Scn2a, Scoc, Sdcbp, Sdhaf3, Sdhd, Sec61a2, Sec63, Secisbp2l, Seh1l, Selenof, Selenop, Selenot, Selp, Septin2, Septin7, SERHL2, Serinc1, Serpinc1, Serpinf1, Sfpq,
Spp1, Sh2d1a, Sh3bgr, Sh3bgrl, Skp1, Slc16a1, Slc16a4, Slc17a1, Slc17a2, Slc18a2, Slc25a20, Slc25a27, Slc25a46, Slc30a4, Slc35a5, Smc4, Smc5, Smim13, Smim15, Smim30, Smlr1, Smu1, Snap23, Snrnp48, Snrpa,
Snx16, Snx2, Socs4, Sp3, Spc25, Spop, Sppl2a, Srd5a1, Srpk1, Srsf10, Ssb, Ssr3, St13, Stam, Stambp, Steep1, Rp2, Stom, Stxbp3, Styx, Suclg2, Sumo1, Sumo3, Suz12, Swi5,
Syf2, Sypl1, Szrd1, Taf13, Taf15, Tardbp, Tatdn1, Tbc1d15, Tbce, Tbl1xr1, Tc2n, Tcea1, Tceal8, Tdrd3, Terf1, Tet2, Tfb2m, Tfpi2, Tgfbr1, Them4, Thoc1, Thoc2, Thyn1, Tiprl, Tm9sf2,
Tma16, Tmco1, Tmed10, Tmed4, Tmed5, Tmem126b, Tmem135, Tmem161b, Tmem184c, Tmem208, Tmem217b, Tmem263, Tmem59, Tmem60, Tmem68, Tmem69, Tmem72, Tmem87a, Tmt1b, Tmtc3, Tmx3, Tnn, Tomm22, Tomm70a, Tpd52l2,
Tram1, Trappc1, Trappc3, Trh, Trim23, Trim33, Trmt13, Trnt1, Ttc14, Ttc9c, Ttpa, Txlng, Txn2, Txndc12, Txndc17, Uba3, Ube2l3, Ube2q2, Ube2v2, Ube2w, Ublcp1, Uchl3, Ucn, Upf2, Uqcrc2,
Uqcrh, Usp14, Usp44, Usp45, Usp50, Utp14a, Utp3, Vamp8, Vbp1, Vcf2, Vcpip1, Vdac3, Vma21, Vps37a, Vps41, Vps50, Vwa3b, Wasl, Wdr83os, Wtap, Xkr9, YAE1, Yes1, Yipf5, Yipf6,
Yme1l1, Ypel1, Ypel5, Zan, Zbtb1, Zbtb12, Zbtb33, Zbtb41, Zbtb6, Zbtb8os, Zcchc7, Zdhhc6, Zfand6, Zfp207, Zfp24, Zfp260, Zfp280d, Zfp322a, Zfp326, Zfp367, Zfp37, Zfp488, Zfp62, Zfp638, Zfp639,
Zkscan1, Zmat2, Zmym2, ZNF317, ZNF397, ZNF605, ZNF606, ZNG1A, Znhit6, Zranb2

Down-regulated or lower (1049):
2510039O18Rik, A4gnt, Aatk, Abcc1, Abcc9, Abcg1, Abhd12, Abhd16a, Abhd17a, Abi3, Abr, Acd, Acot11, Acot8, Acsf3, Actn1, Acvr2b, Adam19, Adam23, Adamts13, Adamtsl4, Adamtsl5, Adarb1, Adcy4, Adcy5,
Adgra2, Adgre5, Adgrf5, Adgrg1, Adipor1, Adnp, Adora2a, Adprh, Adra2c, Adrb1, Adss1, Afap1l1, Afg3l2, Agap3, Akt1, Akt1s1, Akt2, Akt3, Aldh2, Alg1, Alyref, Amdhd2, Amotl1, Anapc11, Angptl2,
Angptl6, Ankrd13a, Ankrd2, Ankrd40, Anks1, Ano1, Ano6, Ano8, Anxa11, Ap3m2, Apba1, Apba3, Apbb1, Apeh, App, Aqp1, Arap3, Arf1, Arf6, Arhgap19, Arhgap23, Arhgap27, Arhgap31, Arhgap45, Arhgef1,
Arhgef17, Arhgef2, Arhgef25, Arhgef7, Arid1a, Arid1b, Arl4c, Arrb1, Asap1, Asdurf, Atg4d, Atp1a1, Atp23, Atp9a, AU040320, Axl, Azin2, B4galnt1, Bacc1, Bag6, Bank1, Basp1, Bcas3, Bckdhb, Bcr,
Bicra, Bin1, Bltp2, Bmp10, Bmp2, Bmp6, Bmp7, Bola1, Bola3, Bptf, Brd4, Brms1, Btrc, C1qa, C1qb, C1qc, C1qtnf1, C2cd2l, C2cd4d, Cacna1c, Cacna1s, Cadm1, Cadm3, Calcr, Calhm2,
Calm3, Camk2a, Camk2b, Camta2, Capn1, Capn10, Capn5, Card10, Carm1, Ccdc102a, Ccdc167, Ccdc71l, Ccdc80, Ccdc85b, Ccdc85c, Ccdc88b, Ccdc88c, Ccrl2, Cd300lg, Cd37, Cd5l, Cd68, Cd74, Cdc42bpb, Cdc42bpg,
Cdh5, Cdk18, Cdkn1c, Cdyl2, Cebpa, Cebpe, Cemip2, Cep104, Cep131, Cerk, Cfd, Chd3, Cherp, Chrm3, Chst15, Chst2, Chst7, Ciao2b, Cic, Cidea, Cideb, Cited4, Ckap4, Ckb, CKMT1B,
Clcn2, Cldn10, Cldn18, Cldn5, Clec1b, Clec4f, Clip2, Clptm1, Clstn1, Clstn3, Cmas, Cmip, Cmklr1, Cmya5, Cnn2, Cnot10, Cntfr, Cog1, Col13a1, Col14a1, Col5a1, Colec11, Colgalt1, Cops7a, Coq2,
Coq9, Coro1b, Coro2b, Cotl1, Cox6a1, Cpne1, Crygn, Csf1r, Csnk1g2, Csrp1, Ctbp1, Ctbp2, Ctnnbl1, Ctss, Cttnbp2nl, Cuedc1, Cux1, Cxxc1, Cyba, Cybb, Cyfip2, Cygb, Cyp4b1, Dalrd3, Dazap1,
Dchs1, Dctn1, Dcxr, Ddah2, Ddx54, Dedd, Dennd2a, Dennd4b, Dennd5a, Depdc5, Dexi, Dgat2, Dgkz, Dhrs1, Dhx16, Dhx30, Dhx32, Dip2b, Disp1, Disp2, Dkk3, Dll4, Dmpk, Dmwd, Dnaaf5,
Dnajb12, Dnajc24, Dnajc30, Dnttip1, Dock6, Dock9, Dohh, Gpt, Dpm3, Dpy19l3, Dpysl3, Drap1, Dtd2, Dtymk, Dusp7, Dvl1, Dzip1, Ears2, Ecm1, Egfl7, Egln1, Egln2, Ehbp1l1, Ehd1, Eid2,
Eif4g1, Elf4, Elmo1, Emc1, Emc10, Emc9, Emilin1, Emilin2, Eng, Entpd1, Ep300, Epb41l2, Epg5, Ephb4, Epn1, Eps15l1, Erbb2, Ergic3, Esrra, Esrrb, Esyt1, Ets1, Etv5, Eva1b, Evi5l,
Exoc3l2, Exosc10, Ext1, Ext2, F7, Faap100, Fadd, Fam163b, Fam167a, Fam168b, Fam171a2, Fam193a, Fam20c, Fam219a, Fam220a, Fam76a, Fam89b, Fancf, Fasn, Fat4, Fbrsl1, Fbxl14, Fbxo40, Fbxo9, Fbxw4,
Fbxw5, Fbxw8, Fcsk, Fgfr4, Fhod3, Fitm1, Flna, Flot2, Flrt1, Flt1, Flt4, Flywch1, Fmnl3, Folr2, Foxd2, Foxp4, Frmd4a, Fscn1, Furin, Fyn, Fzr1, Gab1, Gab2, Galk1, Galnt10,
Galr3, Gamt, Gata2, Gata4, Gatad1, Gatad2a, Gcn1, Gdf10, Get4, Gfi1, Gfus, Gga1, Ghrhr, Gimap1, Gipc1, Gipc3, Git2, Gja4, Glcci1, Glp2r, Glrx5, Gltp, Gna11, Gna12, Gnai1,
Gnai2, Gnl1, Gpihbp1, Gpr153, Gpr180, Gramd1b, Grb2, Grhpr, Grik5, Gsk3a, Gtf2h4, Gtf2i, Gtpbp1, H2ac19, H2ac25, Habp4, Hacd4, Hapln4, Hapstr2, Hdac7, Hectd3, Hectd4, Hecw2, Helz, Herc3,
Hes6, Hic1, Hip1, Hipk2, Hk1, HLA-DMA, Hlx, Hnrnpa0, Hnrnpd, Hnrnpul1, Homer3, Hpn, Hps1, Hpse, Hs6st1, Hspa12a, Hspa14, Hspg2, Huwe1, Hvcn1, Icam2, Icmt, Idh2, Idh3g, Ier5l,
Ift57, Igf1r, Igfbp4, Igfbp7, Igsf21, Il16, Inafm1, Ino80b, Inpp5a, Ints1, Ints15, Iqsec1, Iqsec2, Irag2, Irf2bpl, Irf5, Irf8, Irx1, Itga3, Itga7, Itga9, Itgal, Itgb5, Itm2c, Bri3, Itpkb,
Itpr3, Itpripl2, Itsn1, Kars1, Kazn, Kcnb1, Kcnj8, Kcnk6, Kcp, Kctd12, Kctd13, Kctd2, Kctd20, Kdr, Keap1, Khdrbs3, Khsrp, Kif13a, Kif19a, Kif1c, Kif26a, Kirrel1, Klc1, Klf1, Klf2,
Klf7, Klhdc3, Klhl11, Klhl36, Kmt2d, Kremen1, Krt5, Ksr1, Lama1, Lama4, Lama5, Lamc1, Laptm5, Larp1, Ldb1, Ldb2, Ldlrap1, Lemd2, Lfng, Lgals1, Lgals3, Lgmn, Limk1, Lin28a, Lmo2,
Lmtk2, Lpcat1, Lpcat2, Lrp1, Lrp3, Lrp5, Lrrc24, Lrrc32, Lrrk2, Ltbp3, Ltbp4, Macrod1, Maf, Maml1, Man1c1, Map3k11, Map3k15, Map3k4, Mapk3, Mark2, Mark4, Mbd2, Mboat7, Mcat, Mcm3,
Mcrip2, Me2, Med16, Med9, Mesp2, Mest, Mettl3, Mex3d, Mfsd12, Mgat4a, Micall1, Mink1, Mkrn1, Mlf2, Mllt6, Mmrn2, Mocs3, Mogs, Mprip, Mpv17l2, Mrm2, Mroh1, Mrpl3, Mrpl43, Mrps26,
Msn, Msrb1, Mta1, Mtch1, Mtcl2, Mtfmt, Mtfp1, Mtss2, Mul1, Mvb12b, Mxra8, Mycbp2, Myo10, Myo7a, Myo9a, Nabp2, Nacc2, Naglu, Nagpa, Narf, Nat8l, Nav1, Ncf2, Nckap1l, Nckap5l,
Ncln, Ncoa1, Ncor1, Ncor2, Ndufaf8, Neurl1a, Neurl4, Nf2, Nfix, Nfkbie, Nfu1, Ngf, Nherf1, Nherf2, Niban1, Ninj1, Nisch, Nkd1, Nkx2-6, Nme3, Noa1, Nod1, Nop53, Notch4, Notum,
Nova2, Npepl1, Nphp4, Npl, Npr1, Nprl3, Nr1h2, Nr2f6, Nrarp, Nrg2, Nrp2, Nsun5, Nsun7, Nt5c, Nt5dc2, Ntn1, Ntn3, Ntn4, Ntng2, Ntrk1, Nynrin, Oit3, Olig1, Orai2, Osbpl3,
Otud3, Pabpc1l2b, Pald1, Papln, Parl, Parp16, Parp4, Parvb, Paxip1, Pcbp1, Pccb, Pcdh12, Pcdhgc3, Pcid2, Pcmt1, Pcnx3, Pcolce2, Pcsk6, Pcsk9, Pdcd2l, Pde8b, Pdgfa, Pdlim2, Peak1, Pear1,
Pecam1, Pex6, Pfas, Pfkl, Pgcka1, Pgghg, Pgrmc2, Phactr1, Phb2, Phf12, Phospho1, Piezo1, Pik3r2, Pik3r3, Pilra, Pip4k2a, Pip5k1c, Pitpnm2, Pkdcc, Pkm, Pkn1, Pla2g15, Pla2g7, Plau, Plcb3,
Plch1, Plekhh3, Plekho2, Pllp, Plod1, Plpp1, Plppr2, Plvap, Plxnc1, Plxnd1, Pmm1, Pnkp, Podxl, Pold2, Polr2l, Polr2m, Ppcs, Ppm1j, Ppp1ca, Ppp1r14a, Ppp1r14b, Ppp1r16b, Ppp1r18, Ppp1r37, Ppp1r3e,
Ppp1r9b, Ppp2r1a, Ppp4r1, Ppp6r1, Ppp6r2, Prag1, Prcc, Prelid1, Prex1, Prickle1, Prkaca, Prkar2a, Prkce, Pkd2, Prodh, Prr12, Prr5l, Prrc2a, Prrc2b, Prrg2, Psmb8, Psmd3, Ptbp1, Ptdss2, Ptgis,
Ptp4a3, Ptpn14, Ptpn21, Ptpra, Ptprb, Ptprf, Ptprm, Ptprs, Ptpru, Pus1, Pxdn, R3hdm2, Rab11fip3, Rab31, Rab5if, Rab6b, Rab8b, Rabac1, Rabggta, Rap1gap, Rapgef1, Rapgef3, Rarb, Rarg, Rasa3,
Rasgrf2, Rasgrp3, Rbck1, Rbm17, Rcn3, Rdh10, Reep6, Reln, Rere, Retreg2, Rexo1, Rflna, Rgl1, Rgp1, Rgs2, Rin3, Rinl, Ripor1, RNASET2, Rnf123, Rnf126, Rnf166, Rnf187, Rnf19b, Rnf213,
Rnf26, Rnf44, Rnpep, Robo4, Rps6ka1, Rptor, Rpusd3, Rragd, Rtca, Rtn1, Rusf1, S1pr3, S1pr4, Samhd1, Sap30l, Sar1b, Sars2, Sbf1, Scly, Scn1b, Sdc3, Selenoh, Selenon, Selplg, Sema6a,
Sema6d, Septin4, Septin8, Sez6, Sf3b5, Sfrp5, Sfswap, Sft2d1, Sgsh, Sgta, Sh2b3, Sh3bp1, Sh3gl1, Sh3rf1, Sh3tc1, Shank3, She, Shf, Shkbp1, Shroom3, Sidt1, Siglec1, Sik3, Sipa1, Sipa1l1,
Sirt7, Ski, Slc11a1, Slc15a3, Slc16a13, Slc16a9, Slc18a1, Dda1, Slc22a3, Slc25a10, Slc25a23, Slc25a28, Slc25a4, Slc25a48, Slc27a6, Slc28a1, Slc35b2, Slc38a1, Slc43a2, Slc43a3, Slc45a4, Slc49a4, Slc4a8, Slc7a5, Slc7a8,
Slc9a9, Smad4, Smad6, Smap2, Smarcc2, Smarcd2, Smo, Smtn, Snn, Snrk, Snta1, Sntg2, Snx17, Snx9, Sorl1, Sox12, Sox13, Sox18, Sparc, Spats2, Spen, Spi1, Spindoc, Sptbn1, Srcap,
Add1, Srf, Sri, Srm, Srsf4, Srsf9, Ssbp4, St3gal2, Stab1, Stab2, Stard10, Stard3nl, Stat6, Stk24, Stk4, Stoml2, Strn4, Stxbp1, Syde1, Sympk, Tacc1, Tacr1, Tafa5, Tango6, Tap2,
Tbc1d1, Tbc1d4, Tbc1d9b, Tbkbp1, Tbrg4, Tbx2, Tbxa2r, Tek, Tenm2, Tenm3, Tesk1, Tex264, Tfcp2l1, Tfeb, Tgfb1, Tgfbr2, Tgfbr3, Them6, Thoc5, Thrsp, Tiam1, Tie1, Timm13, Timmdc1, Timp2,
Tinagl1, Tle3, Tln1, Tln2, Tlnrd1, Tm9sf1, Tmbim4, Tmc8, Tmcc3, Tmeff1, Tmem11, Tmem132a, Tmem132e, Tmem134, Tmem181a, Tmem184b, Tmem192, Tmem203, Tmem204, Tmem238, Tmem259, Tmem276, Tmem63a, Tmem94, Tmem9b,
Tnrc18, Tom1l2, Tomm40, Tor4a, Tpbgl, Tpcn1, Tpm3, Tprg1l, Tpst2, Tradd, Traf4, Trafd1, Trhde, Triap1, Trim14, Trim35, Trio, Trpc4ap, Trpv2, Trrap, Tsnax, Tspan15, Tssk2, Ttc13, Ttc28,
Ttc7b, Ttll11, Ttyh3, Tuba1a, Tubb4a, Tubgcp2, Twist1, Tyrobp, Tysnd1, Ubap2l, Ubash3b, Ube2i, Ube2q1, Ubr4, Ubxn6, Uckl1, Ucp2, Uhrf1, Unc13d, Unc5a, Unc93b1, Urm1, Usf2, Usp12, Usp30,
Usp39, Vac14, Vapb, Vash1, Vipr1, Vopp1, Vps9d1, Vsig4, Vsir, Vti1a, Vwf, Wasf2, Wbp1, Wdr6, Wdsub1, Whrn, Wipf1, Wiz, Wnk2, Wtip, Wwc1, Wwc2, Wwp2, Xpo6, Yif1b,
Yipf3, Yjefn3, Zbtb39, Zbtb4, Zbtb49, Zbtb7a, Zc3h7b, Zcchc14, Zdhhc1, Zdhhc18, Zdhhc7, Zfand3, Zfhx2, Zfhx3, Zfp366, Zfp787, Zfpm1, Zfta, Zmiz2, ZNF362, Znrd2, Zswim4, Zyx

Gene set: GSE110524 2 V 5 METFORMIN MOUSE
Study: GSE110524
